Ezh2 (DataSet_11_332)
Mus musculus, KnockTF

Method: differential expression after knockdown or knockout of a transcription factor or cofactor; direction is not given

Most changed genes, in the source's order (200):
Trpa1, Ngp, Otop1, Agtr2, Asb4, Mpo, Defb52, Tcf23, Stfa2, Speer4d, Cma2, Serpinb1c, Vwa2, Reg3g, Elane, Tmigd1, Nrk, Foxa1, Sct, Cyp2b13, Slc44a3, Naa11, Cldn9, C130021I20Rik, Rgs8,
Mfap5, Mrgprb1, Ntrk1, Mov10l1, 4930447C04Rik, Klhl1, C1qtnf3, Fcer1a, 4930467D21Rik, Mmp13, Prr19, Cimip5, Rasef, Igf2bp1, Dhrs2, Otor, Cd177, Chrnd, Mrgprb2, Mrgprx2, Neu4, Chrm2, Siglecl2, Mcpt1, Dio3os,
Ms4a3, Mcpt2, Hmgcs2, Lin28b, Gdf10, Vmn1r42, Hkdc1, Slc6a11, Gria4, Myoz1, C1qtnf7, Csmd3, Dio3, Jsrp1, Smoc2, Fgfr4, Cntn4, Shh, Cyp4b1, Pgr, Gpr149, Myot, Cpxm2, Olfm4, Klra1,
S100a9, Pcdh8, Zdbf2, 5031410I06Rik, Stfa3, H2-M2, Ablim3, Mcpt8, Vax2, G730013B05Rik, Meox2, Cnga2, Slc4a5, Cyp4f15, Esx1, Mmp12, Grpr, Pi15, Ly6d, Pou3f4, Mmp10, Cthrc1, Ltf, Lmx1b, Gpr17,
Cd36, Cytl1, 2310069G16Rik, Esrrb, Cbln2, Dsc2, Klra4, Cyp2b10, Cebpe, Tmprss11d, Vmn1r43, Fbxo39, Speer4a2, Gm17019, Ephb6, Cntn5, Tbx4, Tecta, Defb36, Gzmf, Gdf3, Zfp711, Kcna5, Itgb2l, Prdm6,
Clec1a, Tcf15, Xpnpep2, Gzmn, Hpca, Pgpep1l, Tmem215, Slitrk1, Clca2, Cpa3, Asb11, Gdf6, Gfra3, Anxa8, Dach2, Tceal6, Retnlg, Glyat, Col1a2, Clec12a, Acp5, Pnoc, Fgl1, Ppp1r36, Oscar,
Mcpt4, Rasd1, Ahsg, Rgs16, Cdh19, Loxhd1, S100g, Gk2, Mcpt9, Mmp9, Slc6a15, Adamtsl1, Rassf9, Isl1, Wnt3, Epha7, Asxl3, Nags, Fbxo27, Htr5b, Adamdec1, Lrfn5, Cxcl3, Podnl1, Moxd1,
Dlk1, Chrnb4, Slc34a1, Colec10, Lama2, Cerkl, Dusp13, Tpsb2, Slit3, Flt3, Scn7a, Cdr1, Gpr50, Wnt2, Lrat, Frmd3, Hes5, Adamts2, Lrrn1, Spata18, Lalba, Slc26a7, Cldn10, Svopl, Cck
